Gene set: Tranilast_HepG2/C3A
Species: Homo sapiens
Database: Harmonizome dataset Tahoe Therapeutics Tahoe 100M Perturbation Atlas
Description: Tranilast perturbation in HepG2/C3A cell line (Tahoe Therapeutics)
Set type: drug perturbation
Association: gene-drug perturbation associations by differential expression of gene following drug perturbation
Measurement: gene expression by RNA-seq

Increased expression (100):
SERPINA1, APOB, FN1, FTH1, ERRFI1, SVIL, FNDC3B, MDM2, EXT1, DSPP, CTNND1, RB1CC1, ACTR3, ITGAV, MACF1, A2M, H1-0, SNTB1, FAT1, SOS1, SOD2, CEMIP2, GRK3, SMURF2, MATR3,
BAZ2B, RPL3, ITGB1, PUM2, GPAM, LRRTM4, MYH9, C3, SERPINE1, ROCK1, CORO1C, FHIP1A, BTAF1, ARHGAP9, SPTBN1, MARCHF7, PDLIM5, VCL, NBAS, NEDD4L, SKIL, XPO1, BCL2L1, WAC, IGF2BP2,
EIF3A, MBNL3, MTSS1, OGA, IQSEC1, DSCAM, ZC3H13, DENND5A, KPNA4, PIK3C2A, PUM1, NRDC, HNRNPU, NFE2L2, LRMDA, NCOA1, CTNNAL1, FERMT2, CYRIB, ECPAS, MAP3K2, IPO7, PTPN11, ETNK1, KYNU,
ANKRD28, GLG1, PPP3R1, DIAPH1, EEF1A1, USP34, ANXA5, APLP2, EEA1, WWOX, ACSL5, BHLHE40, CFB, SORBS1, CLTB, KIF1B, NFATC2, ANKRD17, PLAC8, FBF1, SERINC1, RUNX1, PDZD8, ADAR, MRTFA

Decreased expression (100):
IGF2 MT2A RPL37A RPS12 AKAP12 SLC38A2 APOA2 RPS6 RPL23 TM4SF1 EHBP1 RPL26 RPL31 RPS3 GPC6 PLCB1 HSP90AA1 TMSB10 RPS19 RPS29 RPL11 RPLP2 EML4 AHSG RPL9
TPT1 MAML2 RPS8 RPS13 RNASET2 RPS23 ATP1B1 RPL36 CP PTPRM RPS17 RPS27A RPL32 PTTG1IP CAMK2N1 ATP1A4 ROBO1 HMGA1 TMEM123 TFPI PABPC1 RPL12 PTMA FTL IGFBP1
RPS24 ZFHX3 RPL38 PLA2G2A RPL13A RPL18 RPL27 GBE1 RPS21 ZMYND8 RPL17-C18orf32 RPL36A PERP RPS25 IFI6 ENO1 PTPRF MAGI2 SCD SRRM1 RPL7A HSP90B1 RPS10 RERE RPL35A
ITPR2 RPS11 GK SLC38A1 HMGA2 ARID3A FAM135A NAP1L1 OSBPL10 ZBTB20 PEG3 GMDS TPM4 TF ERGIC1 ISG15 RPL28 AMBP STAU1 LDHA TRIO RPL8 SCN9A HLA-A PTPRG
